Gene list: AD-66-NO48_0.01uM
Species: Homo sapiens
Database: Harmonizome dataset NIBR DRUG-seq U2OS MoA Box Gene Expression Profiles
Description: Dose=0.01uM, Glyburide, K(ATP) Channel Blockers targeting KCNJ8, KCNJ11, ABCC8, ABCC9 (Novartis, 3488)
Link: https://pubchem.ncbi.nlm.nih.gov/compound/3488
Set type: drug perturbation
Association: gene-drug perturbation associations by differential expression of gene following drug perturbation
Measurement: gene expression by RNA-seq

Increased expression (20):
- RPS27 (ribosomal protein S27)
- RPS29 (ribosomal protein S29)
- UQCR11 (ubiquinol-cytochrome c reductase, complex III subunit XI)
- RPL38 (ribosomal protein L38)
- RPS21 (ribosomal protein S21)
- UQCR10 (ubiquinol-cytochrome c reductase, complex III subunit X)
- RPS15 (ribosomal protein S15)
- MT1E (metallothionein 1E)
- RPL35A (ribosomal protein L35a)
- RPLP2 (ribosomal protein lateral stalk subunit P2)
- NME1 (NME/NM23 nucleoside diphosphate kinase 1)
- RPL37 (ribosomal protein L37)
- S100A2 (S100 calcium binding protein A2)
- RPL41 (ribosomal protein L41)
- ROMO1 (reactive oxygen species modulator 1)
- RPS19 (ribosomal protein S19)
- PSMB3 (proteasome 20S subunit beta 3)
- RPLP1 (ribosomal protein lateral stalk subunit P1)
- TMSB10 (thymosin beta 10)
- ATP5F1E (ATP synthase F1 subunit epsilon)

Decreased expression (7):
RPL11, RBPJ, MGRN1, NFKBIA, NONO, HEXIM1, PPDPF
